Organism: Homo sapiens
Source: Enrichr library Ligand Perturbations from GEO
Set type: genes differentially expressed after treatment with a ligand
Resource: http://www.ncbi.nlm.nih.gov/geo/

Up-regulated or higher (263):
PSAT1 CMBL TCIM EIF3E RPS17 PGAM1 TMEM14C GNG11 FTO NORAD GADD45A RPL21 NXN OSBPL9 WLS UBA2 MYL12A KIAA0894 IARS1 RTRAF RPS20 UBXN2A CDCA7L GABARAPL2 COMMD8
SRP9 PIK3C2B RPL34 CDH13 RPL6 CXCR4 EOGT CNN3 TBCA GRN CSRP1 COL4A1 MYH10 KCTD12 TFPI PTPRM EIF1 RPS8 HHCM TJP1 GJA4 PPA1 UBA52 EEF1A1P9 HERC2P9
LOC100505497 DUSP6 SEC24B SDCBP RELL1 CNIH1 MOAP1 H3P6 HSF1 VMP1 MT-ATP6 CDK2AP1 YME1L1 NDUFB5 RPL18AP3 KTN1 MYL12B RASSF3 SUMO2 SLBP SGCE IL33 MT-ND3 MIB2 RPS25
MTHFD2 DYSF RPL22L1 WWTR1 CD93 ACSL3 PTMA RPL32 PPT1 RPS11 H19 RPS3A RB1CC1 CYSTM1 ITM2B SNRPF ACTG1 MT-CO3 GLO1 ZNF706 HMGN2 TRIB3 RPS27 SCHIP1 PTMAP5
XPO6 FAM53C MRPL32 ECH1 RPS13 SWAP70 PABPC3 MT-ND4 NDUFA8 NDUFS4 NUAK1 CIAO2A TM4SF1 CCDC47 RPL18 CDIPT RPS7 HHEX GJA5 KRT10 EIF3J TMED2 CRYBG1 RPS23 GJA1
TOMM20 LRRC32 CTSL GLRX2 FTL B2M MSMO1 COX7A2 EIF1B CDK17 IPO7 ESM1 SH3GLB1 CCN2 PPP1CC RPS16 PTX3 TPT1 YES1 INSIG1 CAV2 XPOT LOC643733 LOC100289333 MYCT1
CHSY1 RNH1 RPL10A NACA4P MZT2B CLIC4 BTF3 TFPI2 ARL8A CAV1 SMIM26 KHDRBS3 ASAP2 SSB TNFSF10 LINC00520 MRPL33 CYP51A1 GUCY1A1 ACTR10 HEY2 PANK3 RAB14 EEF2 MT-CO1
THBS1 RPL26L1 LAP3 TXNIP EMC6 SNX7 FAM124B RPS6 PLAGL1 MMP1 RPS2 RPL30 FN1 NARS1 CRIM1 RPL5 TMA7 C1orf122 MAFF RPS18 QNG1 CCNG1 PTENP1 RPL27 SAT1
PRR11 MIR1244-3 XIST NOP58 ATF4 CMTM7 MMRN1 ADM RPS29 SF3B1 STEAP1 SERTAD4-AS1 LOC728825 FAM43A NSA2 IFI16 UBE2E3 ATP8B1 EIF3H RPL28 ANXA3 CCL2 POTEKP SPARC NEAT1
ANGPT2 TMSB4X SULF1 TANK TOMM7 FBXW12 COX7C KRTCAP2 PLS3 RPL39 LAMB1 EBPL RPL9 PSMG2 GASK1B SEC14L1 RPL15 GTSE1 SARAF RPL23 CNRIP1 SPNS2 CDC50A RPS28 MANSC1
RNF11 HLA-J UBC BMX MALAT1 RPS4X ANXA7 CD164 RPS27A SRP14 SERPINE1 ELK3 DYNLT1

Down-regulated or lower (337):
RPL36, PFN1, ATP5PF, PSMB5, CCND1, HNRNPL, PDIA6, MSN, TRIM22, MRFAP1, RPL12, YWHAQ, PSMC5, OST4, CD9, PSMB6, ANP32B, DDX39B, FKBP1A, PLOD2, HNRNPA3, CALM2, HHIP, IER2, QARS,
TUBB, SOD1, STUB1, MAGED2, NPIPB5, AP2S1, FCGRT, RPS4Y1, ANXA2, ATP6AP1, TRAPPC5, DNAJB11, RPL36A, ATP5F1B, SELENON, CLTA, P4HB, TPI1, MANF, EIF4A1, UCHL1, NDUFA13, CD81, ENG, HMGA1,
ALCAM, CFL1, TMSB10, IFI27, ACTB, ARFIP2, RPL26, DKK1, EIF3CL, LOXL2, CARD16, MTCH1, ACTN4, HSP90AA1, HNRNPDL, GAS6, PKD1P1, MVP, TTYH3, RAI14, HNRNPA1L2, NEDD8, SPAG7, PFKP, GPX1,
GABARAP, PEA15, TUBB4B, EIF4G1, SEC13, GNB2, NPIPA1, PODXL, TUBB3, ANXA5, VDAC2, TPM1, MAP7D1, AKAP12, EDN1, GRINA, OS9, EEF1D, IGFBP4, NOP10, SERPINH1, JUND, TAGLN, CHCHD2, KRT18,
PRSS23, OAZ1, STAB1, EIF6, VPS51, PHPT1, PKN1, H4C3, LTBP2, CST3, RPL11, LDHB, TPM4, NPDC1, EGFL7, INHBA, VAT1, ATP6V0D1, RPL13AP6, UAP1, MT1HL1, UQCRQ, NME1-NME2, RPL3, SCRN1,
PSMD8, LOC399491, CCT7, DENND5A, RPS9, ITGA5, RNASEK, HYI, FAM171A1, S100A11, TYMS, FSTL5, RSPH10B2, PSME1, TMEM147, ACTN1, DAD1, PPDPF, FAU, TIMP2, S100A16, PLSCR4, VOPP1, FLNA, EDF1,
CTSB, HLA-E, IGFBP2, NDUFS5, RALA, SNRPC, MIF, WASF2, PSMA4, MYL6, CAPNS1, HNRNPA1, TUBA1B, ZYX, PCBP1, APLP2, CAP1, TSPO, RPL23A, BIRC2, TRMT112, CALR, MT-ND2, LASP1, SHC1,
YIF1A, HTRA1, COL4A2, PPP1R14B, MYL9, SSR2, SLC25A3, BGN, PLOD1, ARPC2, TRAPPC1, NUCLEOLIN, DUSP23, PRDX5, RPL29, ARF4, ROMO1, S100A6, PSMC1, ICAM2, PXDN, GAPDH, MT-CO2, BEX3, BANF1,
HLA-A, PRDX3, SRP19, PLD3, HLA-B, TALDO1, COX7A2L, MT1H, ANXA2P2, SRSF2, H3-3B, BCAP31, FBLIM1, ALDOA, ITGA3, AKR1B1, CTHRC1, TGFBI, ALDH2, PSMD2, MORF4L1, MYH9, CS, RPL13A, COX4I1,
MFAP2, CDH2, KDELR2, PKM, EIF4H, PRKCSH, PTPRO, PPIB, RCN1, PITRM1, HYAL2, CCT3, UBA1, CKAP4, ANXA1, OXA1L, LTBP1, DCAF6, IRF2BPL, FIBP, TAGLN2, ECSCR, MT1E, CSTB, CAVIN1,
SRGN, UGCG, EMP3, GPX4, BASP1, EEF1G, ECI2, POLR2K, BST2, SLC25A5, TIE1, ARHGDIA, GNAI2, SH3BGRL3, MYDGF, MT2A, ACVRL1, OSTC, RPL19, HSPB1, RAP1B, NDUFA1, ILK, HLA-C, EMC7,
GIPC1, IRAK1, CDC42, RPL8, COL5A2, MT1X, PSMA1, TUBA1C, LPCAT1, MAEA, ATP5MK, GNAS, RPN1, NDUFS6, DDOST, SEC23A, CLIC1, FLNB, PTGES3, PIP5K1C, GSTP1, PPP2R1A, LAMTOR1, CALM1, EPB41L3,
TCEAL9, PALM2AKAP2, IFI6, HNRNPAB, UQCRC1, CHIC2, H2AZ1, MCAM, SND1, ECHS1, KRT7, FTH1, HGS, SPOCK1, MARCKS, ABI3BP, CD99, COL5A1, TIMP1, JPT1, CD59, MLLT11, TXN, HSPG2, RPN2,
FAM50A, TGFB1, TAX1BP3, POLR2L, RPS26, LDHA, RRAGA, COX6C, KHDRBS1, CDC42EP1, RPL4, ATP5MG

Gene list: estradiol_human_endothelial cells_GSE29881_ligand:129
Study: GSE29881
